# HES1 KO MOUSE GSE52106 CREEDSID GENE 2518 DOWN

Organism: Mus musculus (genes given as human orthologs)
Source: ChEA3 benchmark signatures
Content: genes that go down after a single transcription factor is knocked out, knocked down or overexpressed (GEO study)

Genes (242):
ADK ERP29 CYP1A2 MTARC1 GOT2 MRPL20 AMBP CFB C3 HSD17B10 HNRNPAB HES6 RAN ECE1 ACAA2 HERPUD1 SLC39A7 CAT MTSS1 ITIH1 GPLD1 CYP7B1 INHBE EPHX1 SLC39A4
SDR42E1 LRG1 ASL THRSP SNAP47 C4BPA BCCIP MAN2A1 NFKBIA NDFIP1 TFR2 PAFAH2 GULOP GLUD1 ABCB11 LRRC58 SREBF1 EPHX2 GLUL CYB5B SEC61G COX5A PEX11A CLUH ADIPOR2
DNAJA1 LIMS2 FAM47E EGFR COX17 UROC1 FAM25C AMY1A SLCO2B1 CP HOPX CFI NRN1 SLC35E3 ERRFI1 PERP CSAD UBXN1 AOX1 FBL RPL8 HSPB8 MIF4GD RNF149 SELENOK
FDPS S100A8 LONP2 EFHD2 DBP TUBA1C ALDH1A1 ACSL1 LYPLA2 NR2F6 ACY3 DAZAP2 ANPEP EIF3L SLC37A4 FBXO31 MAP1LC3B HAO1 CCT5 H2BC4 SAA4 ITIH4 PDIA6 VTN UGT2A3
ABCG5 RPN2 PCYT2 APOH LDHA CD81 DCAF11 HACD3 GSTP1 RPS27A PGAM1 AADAC CTSZ PGM2 MID1IP1 IL1R1 UBC MAPK14 HS6ST1 BNIP3 H2BC12 GPX4 H6PD NUDT7 PTPRZ1
ACOX2 FMO5 ANGPTL3 PCBP1 RXRA RPL3 SLC25A19 TLR9 NAT8 MGRN1 SIL1 C8A P4HB PLG CHP1 MKNK2 RSRP1 ISCU C8B AKR1A1 DHCR24 DGAT2 PPIB NME2 RPN1
PPP1CA HPRT1 SEPHS2 UGDH HSD3B7 SLC6A9 HSP90AA1 EEF2 OAT TYSND1 RBP4 RPS11 CYP26A1 EIF3H PGK1 XBP1 CREB3L3 ADH1A C8G PHYH STARD10 SCP2 SELENBP1 MCM10 GC
ALAS1 SRD5A1 AHCY PNPLA7 C4B AADAT TMPRSS6 GYS2 MARCHF8 TTC39C CEBPA FABP1 GRN F11 HNRNPM HSD17B4 HSP90AB1 ACADVL TDO2 RRBP1 ABCG2 ALDH8A1 GPD1 KLKB1 H2BC14
SLC46A3 H2BC1 GLO1 TMEM50A HSD17B13 MOXD1 OPLAH LTBR APCS ACBD4 SLC10A1 SORD SERF2 APOC3 SELENOP ARG1 EEF1A1 FASN MDH2 HSPA8 C6 SLC6A13 UPB1 TALDO1 VCP
SERPIND1 SEC14L4 HSPH1 ACADM IFI27 CFHR2 KLF2 NOMO1 GCK UBB ANGPTL4 PCMTD1 PECR BCL6 APOA1 LTF PYGL
